Organism: Mus musculus
Source: Enrichr library Gene Perturbations from GEO
Set type: genes differentially expressed after knockdown, knockout, mutation or overexpression of the named gene
Resource: http://www.ncbi.nlm.nih.gov/geo/

Up-regulated or higher (307):
Patl2, Cct5, Cdk20, Anp32b, 3110001I22RIK, Cited2, Hspa1a, Thap7, Nup107, Avpi1, Gm4354, Uimc1, Fdx1, Rpl7, Sil1, Psmd12, Uqcc5, Gipc2, Noc4l, Pdpn, Mrpl39, 1110065P20Rik, Map2k1, Cisd1, Vbp1,
Cdca5, Nobox, Rgs17, Shroom4, Mesp2, Mrpl9, Psmb5, U2af1, Use1, Irf1, Plrg1, Taf1a, Gm10632, Ube2e3, Pdhx, Pygl, Cnpy4, Gm1070, Chtop, Eif2b4, Rpl17-ps10, Borcs5, Plekha8, Nxt1, Gpx6,
Fbxw16, Pik3r4, Arid1a, Fbxo7, Tmem42, Aven, Psmd14, Pabpn1, Wdr5, Sap30l, Ywhah, Gapdh, Prpsap1, Rras2, Ythdf2, Dkc1, Wrnip1, Fcgbp, Gemin7, Grn, Tuba3b, Lrrc8a, Fbxo5, Rsl1d1, Hspd1,
Nabp2, Cpap, Frmpd1, Zfp280b, Phactr3, Lbr, Carm1, Ppm1b, Tuba3a, Amd1, Ndufv1, Serpinc1, Nfil3, Elovl1, Nudt1, Os9, Pigo, Pla1a, Pcna, Ppp1r3d, Usp30, Cmas, Fbxw18, Eif4h, Eef1a1,
Macir, Nuf2, Dazap2, Gm16374, Rgs10, Prc1, Mfap1a, Map3k6, Rps27l, Fbxw28, Rdh10, Ran, Wdr82, Sumo2, Pcbd2, Ckb, Tsc22d1, Aarsd1, Gmpr, Uqcc6, Emilin2, Acat1, Iars1, Uchl1, Ptges3,
Polr1h, Ampd3, Gldc, Obox1, Insm1, Polrmt, Lrwd1, Cenpv, Ccndbp1, Ftl2-ps, Sap18b, Ldhb, Psmc4, Tpi1, Cops8, Exd1, Oas1e, Fnta, Sdhaf4, Zfp653, Lbx1, Pdzrn3, Chd7, Ube2a, Usp42,
Bud31, Timm10, Eif4e3, Prkab1, Usp46, Ighg, Eif3c, Ptgr1, Psma7, Ngef, Cdr2, Fbp1, Psma2, Naa30, Nsmce2, Tprg1l, Dppa5a, Mfsd2a, Fbxo15, Egln1, Zfp41, Tlr1, Hgs, Xlr3b, Psmc5,
Sirt7, 9930012K11Rik, Flot2, Khdc3, Tafa2, Etfb, Psmc3ip, Ddb2, Adam17, Rpl4, Gcat, Camsap3, Evi5, Pdcl3, Dvl1, Efhd1, Birc3, Mrps16, Rnf8, Cpa1, Pex7, Rbm38, Zkscan16, Rnf185, Tcl1b4,
Fbxo34, Spag1, Gm1995, Fbxw22, Rpl18a, 2310007O11Rik, Lmo1, Dusp1, Cops4, LOC664787, Fen1, Dtd1, Atp1b3, Cgas, Gdf9, Slco4a1, Aadac, Fbxl6, Trim32, AF067061, Hspb1, Ice1, Spats2, Ighg1, Oog4,
BC094435, Pdcd6, Slc3a2, Atp5mc3, Cep78, Mn1, Mrps7, Nptx2, Gpn2, Igf2bp2, Akap12, Isca1, Ccno, Pabpn1l, Orai1, Plk1, Ca9, Gm6788, Tiparp, Dusp14, Prdm4, Gm13430, Brf2, Hmgb3, Foxo1,
Arl6ip1, Abl2, Zfp57, Rps27rt, Fbxw13, Ttc34, Yeats4, Eif2b1, Bmp6, Hsph1, Mrps18b, Cimip1, Lrrc47, Fbxw19, Fat1, Cbx2, Echdc1, Ahsa2, Fa2h, Nrbf2, Hmgn3, Rheb, Gga3, Flot1, Pop7,
Fam98a, Srm, Gkap1, Patz1, Gatd3a, Larp4b, Dynll1, Ssna1, Atp6v0e, Reep5, Dnaja1, Oprd1, Gspt2, Fbxw27, Dnajb1, Gpr180, Kif17, Hspa1b, Spry1, Ccna2, Rpia, Mapk1ip1, Haus3, Rps6-ps4, Sap30,
Hirip3, Bod1, Cnpy2, Mrpl16, Tfe3, Rfx5, Gps1

Down-regulated or lower (293):
0610033M10Rik, 1700097N02Rik, 2700079J08Rik, 2810408I11Rik, 4930406D14Rik, 9530057J20Rik, 9830004L10Rik, Abcb4, ADSS, Agr3, Akr1b8, Amfr, Ap1m1, Api5, Apoo, Arl2, Arl3, Arln, Asf1a, Asf1b, Atp5me, Atp5mj, Atp6v0d1, AU015836, AU045717,
BC055324, Bmpr1b, Bnip3, Bpgm, Bptf, Bysl, C1qbp, C1qtnf12, C87414, C87499, Calr, Casp8ap2, Ccdc3, Ccdc47, Ccdc62, Cd164l2, Cdo1, Cenps, Cks2, Clk1, Cmklr2, Cndp1, Cnih1, Cnst, Copz1,
Cox6a1, Cpeb1, Creld2, Csnk2a2, Ctcf, Ctsh, Cyb5a, Dad1, Dbndd1, Dcaf13, Ddit4, Det1, Dhx30, Dhx57, Dnajc7, Dock5, Ect2, Eif1, Eif3f, Eif5a, Ezh2, Fam199x, Fam220a, Fam241b, Fbxw21,
Fgd6, Fh1, Fhod3, Fmc1, Fnbp1l, G3bp2, Gins4, Glis3, Gm12481, Gm13363, GM3601, Gm4076, Gm5805, Gm7056, Gm8225, Gm8801, Gnai1, Gramd1c, Grm4, Gsdmc, Gsta4, Gstm5, Gstp1, Gtf2ird1, Gyg1,
H1f8, H2bc4, Haus1, Haus8, Higd1c, Higd2a, Hmgcs1, Hnrnpa3, Hsd3b7, Ibtk, Idh1, Idua, Ifitm6, Ift46, Iglc2, Ints9, Iqgap2, Izumo1r, Kdelr1, Kdm1a, Khdc1b, Klf17, Klhl13, Litaf, LOC100044627,
LOC100503055, LOC100503301, LOC100503721, LOC100504708, Lrrc36, Lrrc59, Lsm14b, Ltbp2, Lypd3, Map1lc3a, Map3k5, MARC2, Mbd3l2, Med20, Mei4, Mrpl22, Mrpl23, Mrpl48, Mrps2, Mrps33, Mtres1, Mus81, Myo18a, Myom2, N4bp2,
Nap1l4, Ncapg, Ndufab1, Ndufaf3, Ndufaf4, Ndufb10, Ndufb3, Ndufb7, Ndufv3, Nfyc, Ngdn, Nlrp4a, Nlrp4f, Nlrp9c, Nop10, Npc2, Nsmce4a, Oaz1, Oog3, Oosp3, Or10d5j, Orc5, Pacsin1, Papolg, Papss1,
Pate14, Pdcd4, Pde6d, Pdlim2, Pgk1, Pigc, Plac8, Platr30, Plpp5, Pnma5, Pnp, Polr2d, Polr2k, Polr2l, Ppa2, Pqbp1, Pramel26, Pramel27, Prmt2, Prr13, Psenen, Psmd6, Ptpre, Pxn, Qdpr,
Rab32, Rab3gap1, Rars1, Rasa2, Rasl11b, Rbpms2, Rfpl4, Rgn, Rnf145, Rnf214, Romo1, Rpl10a, Rpl19, Rpl26, Rpl28, Rpl34, Rpl36, Rpl36a, Rpl37rt, Rpl38, Rpl39l, Rpn1, Rps15, Rps17, Rps2,
Rps20, Rps28, Rps4x, Rrm2, Ruvbl2, Saraf, Sart3, Scap, Scpep1, Serpine2, Sf3a3, Shcbp1, Shisa5, Siah2, Skp1, Slc20a1, Slc25a5, Slc9a1, Smagp, Smc4, Smim8, Snrpd1, Spin1, Sptan1, Srebf1,
Stk10, Strn, Syce2, Taf13, Tcl1, Tcl1b1, Tcl1b3, Tex15, Tex26, Timm8a2, Tm7sf3, Tmbim6, Tmem109, Tmem126a, Tmem14c, Tmem182, Tmem41b, Tmem50a, Tmem60, Tpt1, Trim28, Twf2, Txnip, Umodl1, Upf3a,
Upp1, Urod, Vamp8, Vdac2, Vkorc1, Vmn1r148, Wnk1, Xlr4c, Xtbd1, Ybx2, Zcchc10, Zfp212, Zfp296, Zfp600, Zfp61, Zfp979, Zp1, Zzz3

Set: Ctcf DEPLETION mouse GSE11664 sample 124
Study: GSE11664
